Gene set: BRD-K25224017_-666_MCF7_6.0_h_10.0_um
Species: Homo sapiens
Database: Harmonizome dataset LINCS L1000 CMAP Signatures of Differentially Expressed Genes for Small Molecules
Set type: small molecule perturbation
Association: gene-small molecule associations by differential expression of gene following small molecule perturbation
Measurement: gene expression by L1000 assay

Increased expression (15):
- 1060P11.3
- AMIGO2 (adhesion molecule with Ig like domain 2)
- ARG2 (arginase 2)
- CLCA1 (chloride channel accessory 1)
- IGHM (immunoglobulin heavy constant mu)
- ITM2A (integral membrane protein 2A)
- KCTD12 (potassium channel tetramerization domain containing 12)
- LUM (lumican)
- MAF (MAF bZIP transcription factor)
- PSMD2 (proteasome 26S subunit ubiquitin receptor, non-ATPase 2)
- RCAN2 (regulator of calcineurin 2)
- SCGB2A1 (secretoglobin family 2A member 1)
- SLC27A3 (solute carrier family 27 member 3)
- SNX7 (sorting nexin 7)
- TP53I3 (tumor protein p53 inducible protein 3)

Decreased expression (5):
FOLR1, VCAN, SORD, G3BP1, NETO2
